# RNF13

Organism: Homo sapiens
Source: Harmonizome dataset CM4AI KOLF21J CRISPRi Gene Perturbation Atlas
Set type: gene perturbation
Association: gene-gene perturbation associations by differential expression of gene A following perturbation of gene B
Measurement: gene expression by RNA-seq

ring finger protein 13. The protein encoded by this gene contains a RING zinc finger, a motif known to be involved in protein-protein interactions. The specific function of this gene has not yet been determined. Alternatively spliced transcript variants that encode the same protein have been reported. A pseudogene, which is also located on chromosome 3, has been defined for this gene. [provided by RefSeq, Jul 2008] (NCBI Entrez Gene Database, 11342)

Increased expression (217):
FGF21, SLC25A45, OSR2, NME8, OR2AG1, PAX7, DMRTC1B, OLIG1, SULT1A4, GYPB, OR10A4, TM4SF20, RIMBP2, CARD18, FAM180A, ADGRE1, RAI2, SPINK6, PON1, TMEM151A, KLRD1, GRXCR2, C19orf67, GPR20, GPR22,
MUC22, NAA11, CRYGB, FAM216B, ATOH7, DIO3, TMC8, HMX1, ACY3, SPINK14, C1GALT1C1L, TFR2, SLC39A5, OR2W3, SUSD2, THRSP, SFTPB, LRRC10B, PARP10, KCNE1, LACTBL1, ITIH4, NAPSA, NHERF4, CEACAM5,
ABCC12, TMPRSS6, TMPRSS4, WDR64, CYLC2, CYLC1, MYPN, LY6K, PLCZ1, AHNAK2, GPX5, MUCL3, CPHXL, FNDC11, RTL9, DNAAF8, CCDC9B, MEAK7, GIPC3, C3AR1, NDP, PTH, VCX3A, IL12RB1, COXFA4L3,
SPDYE6, P2RY8, NTRK2, PIGZ, FER1L6, GPR75, ATP6V0E1, PCDHB10, CCDC13, CLDN5, PCK1, RNF24, C1QTNF8, C1QL4, SLAMF9, GZMM, OVOL3, GOLGA6L2, KCNG4, ABCC9, ITIH2, ENDOG, C11orf16, CD5L, TREH,
CLEC4D, COX6A2, RSPH10B, APBB1IP, COL17A1, PPP1R14D, KLF1, CRYBB3, HHATL, TMEM132D, ZNF132, GAGE10, OR56A4, OPRK1, ADGRA1, KCNS1, TSPAN19, BTNL8, P2RX2, CHRNA2, NYX, NKX6-3, TMEM258, RASA4, RIN1,
KLHDC1, HPGDS, AGXT, SLC17A3, MYLK2, HMGB4, MOS, UTS2B, CTXN2, CRYBA4, RBM24, SLC35E2B, PRPH2, NT5C1B, DND1, CSDC2, ACOX2, GP1BB, C5AR2, TRPM8, CD34, ICAM5, TRPM2, CD80, OR51I2,
PPY, BIN2, TMPRSS12, GCSAML, STOML3, TCN1, GREM1, PPP1R3G, PATE1, MMP8, PRDM1, CYP4A22, RNASE9, TWIST1, ALAS2, GNG8, TOPAZ1, PF4V1, TAS2R46, ZC2HC1B, CARD9, VTCN1, SLITRK1, ACTR3C, IFNGR1,
LIFR, OSGIN1, VN1R1, COL21A1, RNF114, PCDHGA10, ARHGEF15, SMPD3, RNF227, TRPC7, CHRNB4, MGAT4B, EID1, ABR, GALNT12, TRIM46, CAPRIN1, TMEM161B, DNAH10, H1-6, HPCA, KIAA1671, LHFPL6, H2AC14, SETD3,
VPS53, SFXN5, UBE2D4, SERPING1, GPD2, RAB1A, STIM2, ZNF721, MAK16, LBR, HIRIP3, NEDD4L, TIMM8B, ZNF830, SLC25A21, EMP2, CCKBR

Decreased expression (109):
CA1, IGDCC4, CHADL, TMEM86A, BTN3A3, SLC30A10, ARMCX5-GPRASP2, CRYL1, ARFGEF2, PLCXD3, ZNF471, DDX47, PRRT4, LECT2, CCDC88B, SLC5A9, LAG3, ADAMTS9, SHISA7, TFRC, TNC, ADH6, AIFM3, LMO1, LIX1L,
RUNDC3A, ZNF468, HIGD1C, RGS7BP, ISLR2, FAM24B, NLRP1, DCAF12L2, NEK7, P2RY13, RASGRP4, YIPF2, DENND1A, SFRP4, DNASE1L1, ILDR2, KIRREL1, CCNI2, TUBA1C, KYAT3, ADAP2, H2BC13, SYT15B, CGB7, GPR34,
CD248, HTR3E, ABCG8, PLSCR2, CD70, NLRC5, BDKRB2, DAPK1, LCN2, TIGD3, KLHL41, TAC1, NBPF10, KCNF1, AP1AR, ATP2C2, KRABD2, PSTPIP2, PELO, LGR6, ABCB4, CLIC2, WNT5A, SMIM1, WIZ,
RAD50, ADCY8, NBEA, CDK5, FAM53A, ESCO1, LHCGR, ITSN1, ARID5A, RNF13, PDE1A, CYP46A1, CCNY, HTR2C, POLR3H, NHERF2, CRABP1, RTL8C, SH3GLB2, SLA, RPUSD1, DEF8, SLC23A1, C1QTNF3, LINC02762,
SULT2B1, TMLHE, CCDC24, SURF2, ARHGEF40, DFFB, ZNF586, SUMF2, ADPGK
